Rybp KO mouse GSE32287 sample 2667
Mus musculus, Enrichr library Gene Perturbations from GEO

Study: GSE32287
Set type: genes differentially expressed after knockdown, knockout, mutation or overexpression of the named gene
Resource: http://www.ncbi.nlm.nih.gov/geo/

Up-regulated or higher (312):
3110040M04Rik, A430005L14Rik, AA645497, Aard, Abracl, AF067061, Akr1b1, Alyref, Alyreffm10, Anapc10, Anp32b, Aprt, Arl6ip1, Ass1, Atp1b3, Atp5mc1, Atp5mc3, Atp5me, Atp5mj, Atp5mk, Atp5pb, Atp5pd, Atp5po, Atp6v0c, Atp6v1c1,
AU015836, Avpi1, Basp1, BC080696, Birc5, Bola2, Bsg, Cacybp, Calca, Calcoco2, Calm2, Calr, Cbx3, Cct6a, Cct7, Cd9, Cdc20, Cdc34, Cdk1, Cdk9, Cdkn1c, Cfl1, Chordc1, Cks2, Clp1,
Cops9, Cox17, Cox4i1, Cox5a, Cox5b, Cox6b2, Cox7a2, Crabp1, Crip1, Cse1l, Cstb, Cstf2t, Ctbp2, Ctr9, Ctsz, Cwc15, Cwc22, Cyct, D7Ertd143e, Dazl, Dbi, Dcaf13, Ddah1, Ddb1, Ddx4,
Dppa2, Dusp9, Duxbl1, Dynll1, Dynlt1a, Eef1a1, Egr1, Eif1, Eif1a, Eif1ad6, Eif1ad8, Eif2s2, Eif4ebp1, Eif4g2, Eno1b, Eras, Ero1a, Fabp5, Fbxo15, Fgfbp1, Fhl1, Fkbp3, Fsaf1, Fstl1, Ftl1,
Gcsh, Cycs, Gm10268, Gm10269, GM11237, Gm11544, Gm13043, Gm19579, Gm3150, Gm3373, GM3601, Gm4850, Gm5805, Gm6402, Gm6756, Gm6788, Gm7334, Gm8096, Gm8203, Gm9790, Gpx1, Gstm5, Gsto1, Gtf2a2, Gtf2b,
Gtf2f2, H19, H2ax, H2az1, H3f3b, Hat1, Hmgb2, Hmgn2-ps1, Hmgn3, Hnrnpu, Hsp90aa1, Hspa5, Hspa8, Hspb1, Id2, Igfbp2, Igfbp3, Ivns1abp, Klf4, Klhl13, Kpna2, Krt19, Ldha, Lgals1, LOC100504949,
Lrrc58, Lsm3, Lsm8, Mad2l1, Mael, Mageb16, Magoh, Mdh2, Med10, Med31, Mien1, Mov10l1, Mphosph6, Mreg, Mrpl20, Mrpl23, Mrpl32, Mrpl45, Msantd5f10, Mt1, Mt2, Psap, Mtf2, Mybbp1a, Naa20,
Naa38, Nanog, Ndufa1, Ndufa11, Ndufa8, Ndufb10, Ndufb4c, Nedd8, Nelfa, Nip7, Nop56, Npm1, Nucleolin, Nutf2, Oat, Oaz1, Odc1, P4ha2, Paip2, Pcbp1, Pdcd5, Pebp1, Pfdn4, Pfdn6, Pgam1,
Phgdh, Phlda2, Pin1, Pisd-ps1, Pisd-ps3, Piwil2, Pmaip1, Pno1, Pnp, Polr2l, Polr2m, Ppa1, Ppib, Ppid, Ppp1ca, Ppp1r11, Prdx1, Prdx6, Prps1, Psma3, Psmb4, Ptgr1, Pum3, Pycr2, Rabac1,
Rad21, Rbbp7, Rbis, Rheb, Rhox13, Rhox5, Rhox6, Rhox9, Rpl10a, Rpl13, Rpl13a, Rpl27, Rpl28, Rpl32, Rpl35a, Rpl37rt, Rpl38, Rps11, Rps13, Rps15a, Rps29, Rps4x, Rps6-ps2, Rraga, Rrs1,
Rybp, S100a10, S100a11, S100a6, Selenoh, Serpinh1, Sfr1, Sgk1, Spp1, Sh3bgrl3, Slc25a31, Slc25a4, Slc2a1, Slirp, Snhg3, Snrnp40, Snrpb, Snrpd2, Snrpe, Snrpf, Snx5, Sohlh2, Srsf2, Ssr3, Stk31,
Syce1, Sycp3, Taf9-ps, Tceal9, Tcl1, Tcstv2c, Tet1, Tex11, Tex19.1, Tfdp1, Timm13, Timm23, Tipin, Tma7, Tmem147, Tmsb15l, Tmx1, Tomm6, Trir, Tsc22d1, Tuba3a, Ube2c, Ube2e1, Ubtfl1, Uqcc2,
Uqcr11, Uqcrb, Usp17la, Vcp, Wdr77, Wfdc2, Wtap, Zfp42, Zfp982, Znhit3, Zscan4a, Zwilch

Down-regulated or lower (288):
Srsf9, Rbpms2, Gpx4, Eif3c, Cox7a1, 4930566F21Rik, Vbp1, Btf3, Rps6-ps4, U2af1, Fth1, Rpn1, G2e3, Sugt1, Hnrnpa1, Agpat4, Rpl10, Rpl17-ps10, Sap30, Nfyb, Gmnn, Gm2223, Tdrd12, Trim28, Acadm,
Bms1, Trp53inp1, Snhg6, Emb, Rps19, Tagap1, Cep43, Tuba1a, Slc25a36, Akap19, Bex4, Eif4a2, 2810025M15Rik, Anp32a, Ptma, Hnrnph3, Map1lc3b, Tpd52, Rab9, Kdm3a, Mcm6, Rpl7a, Nedd4, Mkrn1, Vdac3,
Zfp600, Pbk, Ddx1, Nars1, Fam3c, Ei24, Sf3b1, Crmp1, Aldoa, Gm13430, Urod, Gm11847, Golm1, Kdm4c, H3f5, Usp28, Mthfd1l, Rpl27a, Snhg1, Dppa4, Rpl3, Mcm7, Ndufb3, Tuba1b, Elovl6,
Eddm13, Tcfl5, Morc1, Rpl34, Stmn1, Prkci, Gm5643, Slc7a3, Eif3e, Mcm3, Srsf5, Ywhaq, Fn1, Vps28, H2az2, Gpi1, Ubc, Jmjd1c, Rps5, Zfas1, Zbtb8a, AW549877, Bex3, Dnajc7, Twf2,
Patl2, Rpl26, Dnajc8, Morf4l2, Eif2s3x, Sinhcaf, Csrp2, Gm10709, Dstn, Cdk2ap1, Rps15, Lrrc34, Dcaf4, Rps12, Pdk1, Glo1, Cyb5a, Ndufb11, Kctd3, Nudcd2, GM19420, Fau, Lamtor3, Nme2, Akr1a1,
Jpt2, Dap3, Ubald2, Rpl36al, Rpl36a, Hexb, Tdh, Gm8225, Gja1, Slc38a2, Slc25a5, Gm10335, Cnbp, Rtraf, Evi5, Rps4l, Saraf, Gstt2, Ezh2, Scarb2, Neurod1, Eef1g, Trim13, Dppa5a, Pip4p2, Glud1,
Snx17, Enah, BC094435, Pltp, Rps25, Cat, Nit2, Cnpy1, Ide, Gsta4, Kank2, Gas5, Ankrd13a, Laptm4b, Gga2, Skil, Rpl6, Cnot8, Lin28a, Clk1, Armcx1, Chchd10, Rpl4, Get3, Glod4,
Rpa1, Fnbp1l, Phf10, Ddit4, Rap1b, Psrc1, Igf2bp2, Fnta, Cisd3, Banf1, Myb, Tbc1d15, Pdgfc, Pdha1, Pou5f1, Mdc1, Cebpzos, Apoa2, Cox6a1, Atp5mc2, Slc39a10, Gm12481, Atp5if1, Ndufv2, Kdm2b,
Tnks2, Eif3a, Pgrmc1, Ppia, Apoe, Sumo3, Nckap1, Msh2, Etv5, Scpep1, Kars1, LOC100044627, Dpy30, Arln, LOC100048552, Nap1l1, Rad51, Sumo2, Iqschfp, Smagp, Rps2, Zmat3, Gm16374, Zic3, Sptan1,
Rdm1, Nup88, Bnip3, Nono, Otx2, Bex1, Fam169a, Mtm1, Erdr1x, Upp1, Hmgcs1, Rpl39, LOC100503721, Tcp1, Klf10, Rps26, Ybx3, Rps14, Apela, Hectd1, Rpl12, Qdpr, Ndufv3, Akap12, Prorp,
Ubr7, Tbc1d13, Eif4b, Crlf3, Hmces, Fkbp1a, Spats2, Uchl3, Rpl23a, Ifi30, Pcnp, Lbr, Fam162a, Peg3, Hirip3, Tpi1, Rps3a1, Rps23, Ptch1, Gm5526, Parp1, Txnip, C1qbp, Cbr3, Rpl31-ps12,
Ifitm1, Rps17, Asah1, Impdh2, Rpl22, Hint1, Lars1, Ccpg1, 2410006H16Rik, Vdac2, Stag2, Atp5f1a
